Organism: Homo sapiens
Source: Harmonizome dataset CM4AI KOLF21J CRISPRi Gene Perturbation Atlas
Set type: gene perturbation
Association: gene-gene perturbation associations by differential expression of gene A following perturbation of gene B
Measurement: gene expression by RNA-seq

Increased expression (201):
GRXCR1, BSND, HTR5A, OR2B6, CLEC19A, CCL5, CSTL1, PAX3, ASB17, IGFL3, SDR9C7, TBX21, ZNF99, RNF17, SLC5A7, SLC26A1, RXFP2, ADCK1, KNG1, TAS2R1, MFAP4, SLC23A3, FAM9B, SLC10A6, BTBD16,
PODN, CYP4B1, NPR3, ANKRD30A, OR14A2, OIT3, SPACA5, CA6, BSX, PCDH8, C9orf152, PTK6, ERC1, ATOH8, CAPS, TMEM88, CATSPERH, ZAR1, ROPN1L, MGAT4D, FIMP1, CEACAM6, SLC2A5, PROX2, TRIM31,
ZNF726, H2BW1, ACKR5, SPMIP10, DAAM2-AS1, KIF1C-AS1, GNG5B, LY6L, UBE2L5, H2AC1, ASB5, HTR3C, F5, SH3TC1, SIM2, TUBA3E, PTPRH, PCDHA7, RAB44, GAGE2A, PTTG2, RUNX3, ZNF257, CLEC6A, OSTN,
HNF1A, HNF1B, GPR132, RGS21, CNTFR, GJD2, DNMT3L, CLNK, NIPAL4, NOG, ZCCHC12, EGR3, SST, PRPH, KCNK4, PRR33, MORC1, TIGIT, IL9R, DES, HTR1B, WFDC6, RGSL1, ISL1, GOLGA6C,
SLC6A12, KLHL41, PTGIR, AGXT2, MUC15, GCOM1, AQP7, AQP9, VWA3B, HSD17B13, ISL2, GCGR, GSC2, GP2, IL18RAP, PATE2, C22orf31, ZPBP, LRRC74A, GOLGA8N, CETP, SLC36A3, TMPRSS15, TGM4, SLC19A3,
TAS2R43, ANGPTL5, LRRN4, MAEL, CMTM5, SERPIND1, SLC25A31, PRR35, FOSB, DBX2, OR3A3, GPR149, LAMB4, ANKRD33, SUN3, FAIM2, ITGA11, TMEM179, SFRP2, MS4A15, RPL19, TNFSF9, SPMIP6, PFKFB1, RGPD6,
ASB13, STXBP5L, UNC50, LMOD1, POU3F2, ZFTRAF1, TYW1, ERMAP, HNF4G, GSN, DDX5, CLEC4G, CHST1, VCP, GPRC5A, CNGA1, MRPL41, ISOC1, DDX49, MTIF3, KRT18, RGS10, THAP6, KPTN, SMARCD2,
EIF2B2, PER3, TUBB4B, ZNF841, HSF2, CEBPA, TENT5B, EVPL, OR2A7, ARL5C, APOL6, RBM3, RFX2, ARHGAP35, NRDC, NPAT, IGSF1, MAGEA4, DNAI1, SLCO1A2, BICDL1, ZYX, PHF23, SC5D, SHLD2,
HMGCL

Decreased expression (108):
MOB3C FUT4 GID4 ASH2L AQP5 RDH16 HPSE CEND1 SLC4A9 PPP1R42 SPDYE12 LYNX1 CA9 SCNN1G ALAS2 CRYGN SLITRK3 ACOT12 TMC2 ATP1A4 ANXA9 OVCH1 GAD1 NR4A3 PLIN4
ENTHD1 AGTR1 RNF227 CNR2 TMEM190 MROH5 LRRN4CL ESR1 SLC9A2 ART1 CLDN5 HLX BTNL2 CCDC177 IZUMO1 OR2F1 BCL11B WFDC1 MANSC4 WSCD2 WNT5A SLIT1 NCOA2 OSGEPL1 RALGDS
LMNB1 OSBPL1A HNRNPA1L2 AGAP3 TNK2 REC114 TOX FBXW7 IGSF3 SMARCA1 EGFLAM MTHFD1 H4C2 ZNF493 PIK3R1 PPFIA2 KIRREL2 TAF1 NUP98 LEMD1 NTF4 PTGER3 MAMDC4 SLC10A4 SV2C
EIF3H GPRIN2 ZKSCAN4 ZNF836 ADPRH PROX1 GSTO1 APBB3 SERP1 USP47 SIRT2 USP12 VEGFC GRM3 KLHDC9 TEX14 CNTNAP1 INTS7 PARVB DENND2D MAP6 BMP8A SYPL1 PSPC1 ACBD7
SPR A2M PTPN1 ZMYM2 METTL8 SPOCK3 FPGS MTAP

Gene list: GLIS1
